CPC013 A549 24H-s1057-10.0
Homo sapiens, Enrichr library LINCS L1000 Chem Pert

Set type: genes differentially expressed after treatment with a drug or compound
Resource: https://clue.io/

Up-regulated or higher (53):
- CACNB2 (calcium voltage-gated channel auxiliary subunit beta 2)
- APOOL (apolipoprotein O like)
- C5 (complement C5)
- PRPH (peripherin)
- LEPR (leptin receptor)
- TRIM13 (tripartite motif containing 13)
- DPT (dermatopontin)
- NUDT7 (nudix hydrolase 7)
- CYP2E1 (cytochrome P450 family 2 subfamily E member 1)
- CDHR1 (cadherin related family member 1)
- GNAT1 (G protein subunit alpha transducin 1)
- ULK2 (unc-51 like autophagy activating kinase 2)
- CPSF7 (cleavage and polyadenylation specific factor 7)
- PHKB (phosphorylase kinase regulatory subunit beta)
- KIAA0753 (KIAA0753)
- NR0B1 (nuclear receptor subfamily 0 group B member 1)
- ATXN10 (ataxin 10)
- STK10 (serine/threonine kinase 10)
- NR0B2 (nuclear receptor subfamily 0 group B member 2)
- BAIAP2 (BAR/IMD domain containing adaptor protein 2)
- EMC7 (ER membrane protein complex subunit 7)
- CLCNKB (chloride voltage-gated channel Kb)
- TG (thyroglobulin)
- PCLAF (PCNA clamp associated factor)
- DPM2 (dolichyl-phosphate mannosyltransferase subunit 2, regulatory)
- TBC1D1 (TBC1 domain family member 1)
- NPEPL1 (aminopeptidase like 1)
- CHRDL1 (chordin like 1)
- NOS3 (nitric oxide synthase 3)
- EIF3A (eukaryotic translation initiation factor 3 subunit A)
- DPY19L4 (dpy-19 like 4)
- CTRB2 (chymotrypsinogen B2)
- RPA1 (replication protein A1)
- GHR (growth hormone receptor)
- IFNGR1 (interferon gamma receptor 1)
- CBLL1 (Cbl proto-oncogene like 1)
- FZD9 (frizzled class receptor 9)
- NOX4 (NADPH oxidase 4)
- BTF3P11 (basic transcription factor 3 pseudogene 11)
- BEX4 (brain expressed X-linked 4)
- PCDH1 (protocadherin 1)
- ABCA4 (ATP binding cassette subfamily A member 4)
- HSPA1L (heat shock protein family A (Hsp70) member 1 like)
- ITGBL1 (integrin subunit beta like 1)
- ASAP3 (ArfGAP with SH3 domain, ankyrin repeat and PH domain 3)
- ATP1B1 (ATPase Na+/K+ transporting subunit beta 1)
- ARHGAP19 (Rho GTPase activating protein 19)
- NRP2 (neuropilin 2)
- ADCYAP1 (adenylate cyclase activating polypeptide 1)
- ATP6V1D (ATPase H+ transporting V1 subunit D)
- SYK (spleen associated tyrosine kinase)
- CLTA (clathrin light chain A)
- ATP2B1 (ATPase plasma membrane Ca2+ transporting 1)

Down-regulated or lower (64):
- RECK (reversion inducing cysteine rich protein with kazal motifs)
- AHCYL2 (adenosylhomocysteinase like 2)
- CNOT4 (CCR4-NOT transcription complex subunit 4)
- ATP6V1D (ATPase H+ transporting V1 subunit D)
- BID (BH3 interacting domain death agonist)
- EPAS1 (endothelial PAS domain protein 1)
- B3GAT3 (beta-1,3-glucuronyltransferase 3)
- CYLD (CYLD lysine 63 deubiquitinase)
- ATN1 (atrophin 1)
- CCNB1 (cyclin B1)
- FLJ11292
- ADAM5 (ADAM metallopeptidase domain 5 (pseudogene))
- GABRR2 (gamma-aminobutyric acid type A receptor subunit rho2)
- DEGS1 (delta 4-desaturase, sphingolipid 1)
- MAP4K4 (mitogen-activated protein kinase kinase kinase kinase 4)
- GUCA2B (guanylate cyclase activator 2B)
- FMO2 (flavin containing dimethylaniline monoxygenase 2)
- ABCG1 (ATP binding cassette subfamily G member 1)
- CALU (calumenin)
- TOR1A (torsin family 1 member A)
- PSME2 (proteasome activator subunit 2)
- TRPM3 (transient receptor potential cation channel subfamily M member 3)
- INSIG1 (insulin induced gene 1)
- TEAD3 (TEA domain transcription factor 3)
- BTD (biotinidase)
- CLSTN1 (calsyntenin 1)
- GUCY1A2 (guanylate cyclase 1 soluble subunit alpha 2)
- ASS1 (argininosuccinate synthase 1)
- CDC16 (cell division cycle 16)
- CRB1 (crumbs cell polarity complex component 1)
- OXCT1 (3-oxoacid CoA-transferase 1)
- C6orf62 (chromosome 6 open reading frame 62)
- FOLH1 (folate hydrolase 1)
- BAD (BCL2 associated agonist of cell death)
- ACSBG1 (acyl-CoA synthetase bubblegum family member 1)
- LAGE3 (L antigen family member 3)
- ADCK2 (aarF domain containing kinase 2)
- CALM1 (calmodulin 1)
- LRRC15 (leucine rich repeat containing 15)
- TMEM109 (transmembrane protein 109)
- ARHGDIB (Rho GDP dissociation inhibitor beta)
- ARNT (aryl hydrocarbon receptor nuclear translocator)
- AMBRA1 (autophagy and beclin 1 regulator 1)
- IL13RA1 (interleukin 13 receptor subunit alpha 1)
- KIFBP (kinesin family binding protein)
- TGFBR2 (transforming growth factor beta receptor 2)
- ARL1 (ARF like GTPase 1)
- ADAM3A (ADAM metallopeptidase domain 3A (pseudogene))
- HMGCR (3-hydroxy-3-methylglutaryl-CoA reductase)
- INPP1 (inositol polyphosphate-1-phosphatase)
- GORASP2 (golgi reassembly stacking protein 2)
- SMC4 (structural maintenance of chromosomes 4)
- GRM1 (glutamate metabotropic receptor 1)
- EPB41L1 (erythrocyte membrane protein band 4.1 like 1)
- FGFR2 (fibroblast growth factor receptor 2)
- CCNF (cyclin F)
- CIAO3 (cytosolic iron-sulfur assembly component 3)
- RFC2 (replication factor C subunit 2)
- TP53BP2 (tumor protein p53 binding protein 2)
- STAT5B (signal transducer and activator of transcription 5B)
- NUS1P3 (NUS1 pseudogene 3)
- MAPK13 (mitogen-activated protein kinase 13)
- RAB27A (RAB27A, member RAS oncogene family)
- FHOD3 (formin homology 2 domain containing 3)
